Gene list: Lidocaine (hydrochloride)_HCT15
Species: Homo sapiens
Database: Harmonizome dataset Tahoe Therapeutics Tahoe 100M Perturbation Atlas
Description: Lidocaine (hydrochloride) perturbation in HCT15 cell line (Tahoe Therapeutics)
Set type: drug perturbation
Association: gene-drug perturbation associations by differential expression of gene following drug perturbation
Measurement: gene expression by RNA-seq

Increased expression (100):
- FAT1 (FAT atypical cadherin 1)
- HSP90AA1 (heat shock protein 90 alpha family class A member 1)
- AHNAK (AHNAK nucleoprotein)
- LOC112694756 (uncharaterized LOC112694756)
- MYH9 (myosin heavy chain 9)
- EIF4G2 (eukaryotic translation initiation factor 4 gamma 2)
- PKM (pyruvate kinase M1/2)
- GBE1 (1,4-alpha-glucan branching enzyme 1)
- EEF2 (eukaryotic translation elongation factor 2)
- HSP90AB1 (heat shock protein 90 alpha family class B member 1)
- FLNA (filamin A)
- RRM2 (ribonucleotide reductase regulatory subunit M2)
- POLR2A (RNA polymerase II subunit A)
- H1-4 (H1.4 linker histone, cluster member)
- WWOX (WW domain containing oxidoreductase)
- APLP2 (amyloid beta precursor like protein 2)
- MKI67 (marker of proliferation Ki-67)
- HSPA8 (heat shock protein family A (Hsp70) member 8)
- HNRNPA2B1 (heterogeneous nuclear ribonucleoprotein A2/B1)
- RPL3 (ribosomal protein L3)
- INTS6 (integrator complex subunit 6)
- PLEC (plectin)
- TOP2A (DNA topoisomerase II alpha)
- SPTAN1 (spectrin alpha, non-erythrocytic 1)
- LDHA (lactate dehydrogenase A)
- IMMP2L (inner mitochondrial membrane peptidase subunit 2)
- DYNC1H1 (dynein cytoplasmic 1 heavy chain 1)
- FHIT (fragile histidine triad diadenosine triphosphatase)
- TENM3 (teneurin transmembrane protein 3)
- HNRNPU (heterogeneous nuclear ribonucleoprotein U)
- MACF1 (microtubule actin crosslinking factor 1)
- SMYD3 (SET and MYND domain containing 3)
- KRT18 (keratin 18)
- TEAD1 (TEA domain transcription factor 1)
- KTN1 (kinectin 1)
- TPM3 (tropomyosin 3)
- ENO1 (enolase 1)
- HNRNPH1 (heterogeneous nuclear ribonucleoprotein H1)
- SLC2A3 (solute carrier family 2 member 3)
- CTBP2 (C-terminal binding protein 2)
- PRKDC (protein kinase, DNA-activated, catalytic subunit)
- HDLBP (high density lipoprotein binding protein)
- CENPF (centromere protein F)
- SFPQ (splicing factor proline and glutamine rich)
- TPI1 (triosephosphate isomerase 1)
- TBC1D5 (TBC1 domain family member 5)
- EZR (ezrin)
- DSPP (dentin sialophosphoprotein)
- DDIT4 (DNA damage inducible transcript 4)
- DNAJA1 (DnaJ heat shock protein family (Hsp40) member A1)
- ZSWIM6 (zinc finger SWIM-type containing 6)
- MED13L (mediator complex subunit 13L)
- SAMD4A (sterile alpha motif domain containing 4A)
- PABPC1 (poly(A) binding protein cytoplasmic 1)
- DNAJC5 (DnaJ heat shock protein family (Hsp40) member C5)
- ATXN1 (ataxin 1)
- TBC1D22A (TBC1 domain family member 22A)
- EIF4G1 (eukaryotic translation initiation factor 4 gamma 1)
- ASPH (aspartate beta-hydroxylase)
- TRIO (trio Rho guanine nucleotide exchange factor)
- MCL1 (MCL1 apoptosis regulator, BCL2 family member)
- BNIP3L (BCL2 interacting protein 3 like)
- CEMIP2 (cell migration inducing hyaluronidase 2)
- SBF2 (SET binding factor 2)
- TRAPPC9 (trafficking protein particle complex subunit 9)
- ZFAND3 (zinc finger AN1-type containing 3)
- SLC38A2 (solute carrier family 38 member 2)
- SET (SET nuclear proto-oncogene)
- EIF4H (eukaryotic translation initiation factor 4H)
- WAC (WW domain containing adaptor with coiled-coil)
- HNRNPA3 (heterogeneous nuclear ribonucleoprotein A3)
- HUWE1 (HECT, UBA and WWE domain containing E3 ubiquitin protein ligase 1)
- RUNX1 (RUNX family transcription factor 1)
- NQO1 (NAD(P)H quinone dehydrogenase 1)
- ITGA2 (integrin subunit alpha 2)
- EGFR (epidermal growth factor receptor)
- RNF213 (ring finger protein 213)
- AGAP1 (ArfGAP with GTPase domain, ankyrin repeat and PH domain 1)
- ASPM (assembly factor for spindle microtubules)
- MSI2 (musashi RNA binding protein 2)
- SNRNP200 (small nuclear ribonucleoprotein U5 subunit 200)
- SPTBN1 (spectrin beta, non-erythrocytic 1)
- PCM1 (pericentriolar material 1)
- POTEF (POTE ankyrin domain family member F)
- USP34 (ubiquitin specific peptidase 34)
- BRD2 (bromodomain containing 2)
- FLNB (filamin B)
- NCKAP1 (NCK associated protein 1)
- HELLS (helicase, lymphoid specific)
- KDM4C (lysine demethylase 4C)
- PPP1R15A (protein phosphatase 1 regulatory subunit 15A)
- HIVEP2 (HIVEP zinc finger 2)
- TUBB4B (tubulin beta 4B class IVb)
- HNRNPA1 (heterogeneous nuclear ribonucleoprotein A1)
- APP (amyloid beta precursor protein)
- EIF4G3 (eukaryotic translation initiation factor 4 gamma 3)
- P4HA1 (prolyl 4-hydroxylase subunit alpha 1)
- CUX1 (cut like homeobox 1)
- HNRNPK (heterogeneous nuclear ribonucleoprotein K)
- CTNNA1 (catenin alpha 1)

Decreased expression (100):
- PTMA (prothymosin alpha)
- TMSB10 (thymosin beta 10)
- RPL35A (ribosomal protein L35a)
- MT2A (metallothionein 2A)
- TPT1 (tumor protein, translationally-controlled 1)
- RPS6 (ribosomal protein S6)
- HSPA5 (heat shock protein family A (Hsp70) member 5)
- S100A9 (S100 calcium binding protein A9)
- RPL34 (ribosomal protein L34)
- RPLP2 (ribosomal protein lateral stalk subunit P2)
- RPS21 (ribosomal protein S21)
- ANKRD12 (ankyrin repeat domain 12)
- RPL26 (ribosomal protein L26)
- RPLP0 (ribosomal protein lateral stalk subunit P0)
- RPL37A (ribosomal protein L37a)
- CANX (calnexin)
- RPL9 (ribosomal protein L9)
- RPL11 (ribosomal protein L11)
- RPL12 (ribosomal protein L12)
- RAB1A (RAB1A, member RAS oncogene family)
- RPL31 (ribosomal protein L31)
- VIM (vimentin)
- RPS13 (ribosomal protein S13)
- CNOT2 (CCR4-NOT transcription complex subunit 2)
- RPS14 (ribosomal protein S14)
- ERO1A (endoplasmic reticulum oxidoreductase 1 alpha)
- RPS24 (ribosomal protein S24)
- S100A6 (S100 calcium binding protein A6)
- RPL27 (ribosomal protein L27)
- CD2AP (CD2 associated protein)
- RSF1 (remodeling and spacing factor 1)
- UBA52 (ubiquitin A-52 residue ribosomal protein fusion product 1)
- VMP1 (vacuole membrane protein 1)
- HMGA1 (high mobility group AT-hook 1)
- GFPT1 (glutamine--fructose-6-phosphate transaminase 1)
- MBNL2 (muscleblind like splicing regulator 2)
- GOLGA4 (golgin A4)
- UQCRB (ubiquinol-cytochrome c reductase binding protein)
- RPLP1 (ribosomal protein lateral stalk subunit P1)
- FTH1 (ferritin heavy chain 1)
- MORF4L2 (mortality factor 4 like 2)
- RPS12 (ribosomal protein S12)
- TMEM41B (transmembrane protein 41B)
- ITPKC (inositol-trisphosphate 3-kinase C)
- S100A10 (S100 calcium binding protein A10)
- RPL30 (ribosomal protein L30)
- TMEM263 (transmembrane protein 263)
- GARS1 (glycyl-tRNA synthetase 1)
- RPS15 (ribosomal protein S15)
- AKAP9 (A-kinase anchoring protein 9)
- LCORL (ligand dependent nuclear receptor corepressor like)
- RPL36A (ribosomal protein L36a)
- RPL36 (ribosomal protein L36)
- COXFA4 (cytochrome c oxidase associated subunit FA4)
- UBE2B (ubiquitin conjugating enzyme E2 B)
- RPL23 (ribosomal protein L23)
- MBD5 (methyl-CpG binding domain protein 5)
- ANKHD1 (ankyrin repeat and KH domain containing 1)
- MON2 (MON2 regulator of endosome-to-Golgi trafficking)
- OSBP (oxysterol binding protein)
- RPS27A (ribosomal protein S27a)
- RPS17 (ribosomal protein S17)
- YME1L1 (YME1 like 1 ATPase)
- RPL35 (ribosomal protein L35)
- FAM162A (family with sequence similarity 162 member A)
- LOC102724023 (glutamine amidotransferase class 1 domain containing 3B)
- RPS29 (ribosomal protein S29)
- CHCHD2 (coiled-coil-helix-coiled-coil-helix domain containing 2)
- ZBTB7A (zinc finger and BTB domain containing 7A)
- ARF4 (ARF GTPase 4)
- GOSR1 (golgi SNAP receptor complex member 1)
- SUB1 (SUB1 regulator of transcription)
- FKBP2 (FKBP prolyl isomerase 2)
- RPS23 (ribosomal protein S23)
- RSL1D1 (ribosomal L1 domain containing 1)
- PHLDA1 (pleckstrin homology like domain family A member 1)
- PTEN (phosphatase and tensin homolog)
- TNFRSF10B (TNF receptor superfamily member 10b)
- HLA-E (major histocompatibility complex, class I, E)
- PSMD5 (proteasome 26S subunit, non-ATPase 5)
- RCOR3 (REST corepressor 3)
- RBM25 (RNA binding motif protein 25)
- USP37 (ubiquitin specific peptidase 37)
- RPL36AL (ribosomal protein L36a like)
- RPS25 (ribosomal protein S25)
- SEC31A (SEC31 homolog A, COPII component)
- RPL32 (ribosomal protein L32)
- UBE2D2 (ubiquitin conjugating enzyme E2 D2)
- RPS16 (ribosomal protein S16)
- ISG15 (ISG15 ubiquitin like modifier)
- KLF6 (KLF transcription factor 6)
- GCC2 (GRIP and coiled-coil domain containing 2)
- RPL21 (ribosomal protein L21)
- HLA-B (major histocompatibility complex, class I, B)
- MINDY2 (MINDY lysine 48 deubiquitinase 2)
- IFITM2 (interferon induced transmembrane protein 2)
- PIAS1 (protein inhibitor of activated STAT 1)
- IARS1 (isoleucyl-tRNA synthetase 1)
- GUK1 (guanylate kinase 1)
- ACBD3 (acyl-CoA binding domain containing 3)
